# CRCGN014_HEPG2_3H:L04

Organism: Homo sapiens
Source: Harmonizome dataset Carcinogenome Chemical Perturbation Carcinogenicity Signatures
Set type: small molecule perturbation
Association: gene-small molecule perturbation associations by differential expression of gene following small molecule perturbation
Measurement: gene expression by L1000 assay

p-nitroaniline 39.8 um perturbation at 3 h in HEPG2 (Carcinogenome)

Increased expression (17):
BLMH, PPARG, UBQLN2, NOTCH1, ABHD6, NUDT9, MAP7, CYCS, KIF14, JPT2, SFTPB, UFM1, TREM1, CEMIP2, DCP2, CARMIL1, CDC45

Decreased expression (17):
- IARS2 (isoleucyl-tRNA synthetase 2, mitochondrial)
- OXA1L (OXA1L mitochondrial inner membrane insertase)
- CCDC86 (coiled-coil domain containing 86)
- CDC20 (cell division cycle 20)
- DNAJA3 (DnaJ heat shock protein family (Hsp40) member A3)
- PTPRK (protein tyrosine phosphatase receptor type K)
- PCNA (proliferating cell nuclear antigen)
- WDR7 (WD repeat domain 7)
- TLE1 (TLE family member 1, transcriptional corepressor)
- BDH1 (3-hydroxybutyrate dehydrogenase 1)
- TLCD3A (TLC domain containing 3A)
- NAT9 (N-acetyltransferase 9)
- CCN6 (cellular communication network factor 6)
- CNTLN (centlein)
- AUH (AU RNA binding methylglutaconyl-CoA hydratase)
- RASSF9 (Ras association domain family member 9)
- MRPS2 (mitochondrial ribosomal protein S2)
